Organism: Rattus norvegicus
Source: Enrichr library DrugMatrix
Set type: genes differentially expressed in rat or human cells and tissues after a compound
Resource: https://ntp.niehs.nih.gov/drugmatrix/

Up-regulated or higher (270):
Abhd8 Acyp1 Adamtsl2 Adgre5 Adora3 Aif1 Aifm1 Aldh3a2 Alpk3 Ankmy2 Ankrd10 Ankrd13c Apoa1 Arfgef1 Arhgap27 Arhgef3 Arrb2 Asic3 Asxl1 Atg12 Atg16l1 Baat Banf1 Baz1b Bcap31
C1qc C2 Capn15 Cav1 Cblb Ccl5 Ccl6 Ccng1 Cd5 Cdc42 Cdh1 Cdk11bl1 Cdk19 Cebpd Cert1 Chd3 Chst10 Cib1 Clic2 Cndp1 Cnp Cops4 Cops9 Cotl1 Cstb
Cxcl10 Cxcl11 Cxcl9 Cxxc5 Dab2ip Dbndd2 Ddi2 Ddx21 Ddx50 Degs1 Dhx38 Dlc1 Dnase1l3 Dock8 Ece1 Eif3h Enc1 Faap24 Fabp4 Fam193b Farsb Fbl Fcf1 Fcgr3a Fgl2
Fmnl1 Foxa3 Foxn3 Fth1 Ghdc Git2 Glb1 Gldc Glod5 Glul Gnb1 Gng2 Gpnmb Gpsm3 Gpx3 Gsta2 Gstp1 Gstt3 Gtf3c2 HIAT1 Hif1a Hmga2 Hmgn3 Hmox1 Hnrnpk
Hnrnpm Hrg Htra1 Ibsp Impact Inhbe Inpp5b Itgb2 Jak3 Jchain Kank1 Katnbl1 Kdelr2 Klf4 Lage3 Laptm4b Laptm5 Lat Ldhb Leng9 Lgals1 Lmcd1 LOC100910973 LOC120101643 LOC366772
LOC494529 LOC498277 LOC685020 Lrp1 Lsp1 Lyar Lypla2 Mag Map4k3 Mcm3ap Med1 Mgat3 Mgat4b Mmp2 Mrpl32 Mrps5 Msl2 Mtmr10 Mtus1 Ncln Ncoa1 Ndufb11 Nedd4 Nkg7 Nlgn2
Nob1 Npc2 Nptxr Nrep Pabir1 Pan3 Papss1 Park7 Pcmtd2 Pcsk7 Pgam1 Pik3cd Pip5k1c Pkd2 Pkib Pklr Plaat3 Plac8 Plbd1 Pld2 Polr1h Ppp2cb Ppp4r3a Prpf39 Prr14l
Psma2 Psmb10 Psmb9 Psmd11 Psme2 Ptcd3 Ptpn18 Ptpn7 Pyroxd2 Rai14 Ramp2 Rapgef5 Rarres2 Rasa3 Rassf5 Rbis Rbm25 Rbpms Reck Rere Rnase4 Rnpc3 Rpl39 Rpl6 Rps11
Rps19 Rps20 Rps8 Rraga Rsrc2 Rtcb Rtl8a Sars1 Scn4a Sdcbp Septin1 Septin2 Septin4 Serp1 Serpinb9 Serpini2 Shisa5 Shmt2 Skap2 Slc40a1 Slco2b1 Snn Snrpel1 Snx2 Snx5
Son Spcs3 Spic Spon2 St3gal6 Stt3b Tacr1 Tbc1d2b Tbca Tcf7 Tcp1 Tgoln2 Thoc5 Tmem128 Tmem134 Tmem204 Tmem50a Tnf Tns1 Tomm22 Tpm2 Trappc13 Trex1 Trnt1 Tsen34
Tspan3 Txnip Tyrobp Ubl3 Unc93b1 Usp2 Usp28 Vegfa Vipr1 Vps29 Vps51 Wbp1l Wdr1 Ythdf3 Zfand6 Zfp330 Zfp36l1 Zfp36l2 Zfp414 Zfp868

Down-regulated or lower (330):
Abcb10, Abcb6, Abcf1, Abtb1, Acta2, Actl6a, Adss2, Alad, Alas2, Alox15, Amy2-ps2, Anp32e, Ap2m1, Apoe, Arap1, Arf5, Arhgap11a, Arhgap4, Arhgap45, Arhgdib, Arid2, Arl5c, Arl6ip5, Asns, Atg101,
Atosb, Atp5f1d, Atp5mc2, Atp5mc3, Atp5mf, Atp6v1c1, Babam2, Bach1, Bcas2, Bin1, Bnip3l, Bpgm, Btf3, Btg2, C1h9orf40, C1qa, C1qb, Ca2, Calm2, Canx, Ccna2, Cd37, Cd3d, Cd53, Cd74,
Cdc25b, Cdca4, Cdca8, Cdk1, Cdkn2c, Cdr2, Cela1, Cenpt, Cfl1, Cisd1, Ckap5, Clcn1, Clns1a, Clps, Cltc, Cmpk1, Cnn2, Cnot8, Cnppd1, Coa5, Copz1, Cpa1, Cpb1, Cpeb4, Creg1,
Crlf3, Csde1, Csrp1, Ctbp1, Ctla2a, Cul3, Cxcl12, Dapk1, Ddx6, Dek, Dhrs1, Dhrs11, Dlgap5, Dnajc9, Dohh, Dot1l, Dusp2, Dut, Dynll1, Eef1b2, Eef1g, Eef2, Eif2s1, Eif2s2, Eif4a1,
Eif4e2, Eif4g2, ELA2, Emb, Etf1, Exosc5, Exosc7, Fads1, Fam117a, Fam89b, Fbxo7, Fbxw5, Fech, Fen1, Fkbp11, Fn3k, Fos, Furin, Gabarap, Gadd45a, Gata1, Gclm, Gda, Gdi2, Ggh,
Gp2, Gpha2, Grn, Guk1, Gypc, H2ax, Haus4, Hbs1l, Hck, Hdac1, Hectd1, Hemgn, Hipk1, Hk1, Hmbs, Hmgb2, Hp1bp3, Hspa5, Hspe1, Ifrd2, Incenp, Ip6k1, Isca1, Itpa, Kcna2,
Kcnn4, Kel, Khk, Kifc1, Pnp, Kmt5a, Ldha, Ldhal1, Lgals3bp, Lig1, LOC120102456, Lyl1, Macroh2a1, Maf1, Mdc1, Memo1, Mgp, Mier1, Minpp1, Mki67, Mkrn1, Mmp14, Mpp1, Mpst, Mrfap1,
Mrpl9, Mta2, Mybl2, Myh9, Ncapd2, Ndufb10, Ndufb8, Nedd4l, Nek7, Nfe2, Nop53, Npm1, Nr1h2, Nudt4, Nxt1, P4hb, Papola, Pck2, Pecr, Peli1, Pfdn1, Pfdn5, Pgap6, Pgk1, Phospho1,
Pip4k2a, Pla2g1b, Plbd2, Plcl2, Pola2, Pon2, Ppp1cc, Ppp1r9b, Prc1, Prdx2, Prg2, Prph, Psma5, Psma6, Psmb7, Psmc1, Psmc2, Psmd4, Psme1, Psme4, Ptpa, Ptpn6, Pts, Rab8b, Racgap1,
Rack1, Raly, Ran, Rbm10, Rbm39, Rbm8a, Rcor1, Rec114, Rexo2, RGD1561181, RGD1563521, RGD1564906, Rhog, Rnaset2, Rnf10, Rpl10, Rpl10a, Rpl12, Rpl29, Rpl32, Rpl35a, Rpp14, Rps10, Rps15, Rps17,
Rps3a, Rps6, Rpsa, Rrm1, Rrp7a, Rsad2, RT1-Da, RT1-DMb, S100a9, Selenof, Selenop, Selenow, Serf2, Sert1, Sf3b2, Sfpq, Sh3bgrl3, Slc25a3, Slc7a12, Slpi, Smad5, Smox, Snrnp27, Snx3, Sod1,
Sparc, Spop, Srrm1, Srrm2, Srsf5, Ssna1, Ssr2, Stk10, Stmn1, Stmp1, Supt16h, Sycn, Tagln, Tardbp, Tcp11l2, Tfrc, Tln1, Tln2, Tmcc2, Tmed2, Tmem14c, Tmem176a, Tmod1, Tmpo, Top1,
Tpp1, Tprg1l, Tpt1, Trak2, Trim27, Trim28, Trir, Tuba1b, Tubb4b, Tubb5, Txn1, Ube2b, Ube2z, Ubl4a, Ubqln4, Ucp2, Uqcrh, Urah, Urod, Use1, Usp32, Usp7, Vdac3, Wbp2, Xpo7,
Ybx1, Ybx3, Ypel3, Ypel4, Ywhah

Gene list: Cisplatin-2 mg/kg in Saline-Rat-Spleen-3d
